Loxoprofen
Homo sapiens, Enrichr library LINCS L1000 Chem Pert Consensus Sigs

Set type: genes differentially expressed after treatment with a drug or compound
Resource: https://maayanlab.cloud/sigcom-lincs/#/Download

Up-regulated or higher (245):
FGF1 SRPX2 SELL CASP7 PUF60 PLIN2 BAMBI KIF14 MT1G PAPSS2 LXN AQP3 TFPI ARHGAP32 SORBS3 PLP1 SCGB2A2 CDKN1B FABP4 PCTP TOMM20 FAR2 CRABP1 IFI27 PDGFD
IMPDH2 LEFTY1 PPA1 KRT23 FSTL1 NDP SEPHS1 RGS4 KRT1 KPNA2 PON2 ANXA6 FGF9 GPM6B BPHL PLPBP PLS3 ATP1A1 SPRR1B JPT1 LOXL2 PTN CCNB1 XPO7 SERPINB9
ASCL1 PTGER2 IL17RB GPR18 BCHE RPL14 PAMR1 CRYBG1 HNRNPA2B1 CCNF SORL1 THBD LY75 SPINK5 ZFP36L2 RPS26 PI3 LAMA3 SPARCL1 HEATR1 POLR3G KDM3A SPARC PECR ZBTB10
ADD3 CDC20 ACTA2 CAMK2N1 LAMP5 MYBL1 AFM GALNT6 PPARG PLK2 GOLGA8H MT1E FN1 ABCA8 ARHGDIB PHLDA1 IQGAP2 ENO1 LDB2 MAN1C1 LPL ACSL5 MT2A MRPS16 PODXL
DHFR SPRR3 TUBA1A ADGRG2 OPHN1 STK10 ADA2 UGT2B28 GAS1 NEBL ALOX5AP RFTN1 CXCL14 GINS1 TACSTD2 S100A10 ALDH5A1 CX3CL1 MT1F EDNRB SCGB1D2 TMEM176B MSX1 PTX3 PLAT
CLEC11A ERLIN2 PURA KRT5 S100A7 SCD5 NETO2 DDX21 MATN2 CDH1 PAN2 COL4A1 NANOG GSTZ1 MT1HL1 MT1H PTEN PPP2R2B NTRK2 PLAC8 GLDC MKNK2 SLC4A4 CYB561 CDH2
CEACAM1 ARHGEF6 POSTN TUBB2A CD81 EREG HAL HPGD CTSG AMIGO2 FBP1 TOX TLR4 ARL6IP1 HSPD1 ATP5MC2 HAS2 KRT2 PSMA7 TFDP1 IGF2BP2 PCYOX1L COL6A3 HEY1 SELENOP
RPL36 TMEM176A KRT14 CRABP2 CXADR TCF7 PSMD4 RIDA TUBB2B CD83 PMP2 CX3CR1 SPRY2 MARCKS KHDRBS3 MSRA PGAM1 FTO MPDZ PBX1 FOXG1 CXCL12 NUDT21 RAC2 NES
OXTR FCGBP LONP2 HOPX VPS35 CLIC5 CLDN10 ESR1 PLGRKT GPC4 GABRP ATP5PD IER5 COL6A1 NXPE3 LSM5 AUTS2 NR2F1 SEMA5A IGFBP4 NAP1L2 SRPX THBS1 TYRP1 CALML3
BEX1 PNMA2 PLSCR4 TPBG TARBP1 MT1X DIPK1A CDH3 FERMT1 DNASE1L3 GOLGA8A TFAP2C MMP7 CST1 ADRB2 COL5A2 PTPRE S100A2 COL3A1 A2M

Down-regulated or lower (245):
CETN2 NPY TVP23B MYRF NFE2 GLUL LSS CCL20 GNAI1 NFE2L2 RAB7A CD40 COMP CIAO3 FADS3 ATP6V1D ELN MN1 MS4A6A MAGEA3 GSTT1 CLDN1 DIXDC1 FABP6 ALDH3A1
E2F2 TPD52L2 CXCL11 CYP1B1 ATP6V0D1 GDF15 PRKCZ STK26 SLC3A2 TGFBR2 ABHD3 AKAP8L ACSL3 MLLT3 TGFBI ALDH2 GSN ESRP2 GABRE PXN ODC1 RTN1 NDUFA5 LYZ SLC4A2
FCER1A ACSL1 CHST2 FPGS TM7SF2 GNA11 STK39 CDS1 AGR2 ERBB3 HOXB2 BAD NIT1 ARAP1 EXOSC4 SERPINE2 KLK2 ALDH1A1 PTP4A3 IFRD2 CKB EFHC2 CYBRD1 LCN2 SERPINB7
GPX3 CLGN MSMB LRP5 FKBP4 RNF6 AKR1C2 TFF1 TRMT11 CEBPA CRKL AZGP1 NXN PXDC1 YAP1 DES GLS SLC44A4 IDH3A ARPP19 KCTD5 TRIB3 PGGHG PLXNB2 SIK1
SRCAP PERP PDE9A LRRC15 DHDDS COBLL1 GADD45A SQLE FBXL5 GPNMB PRAME TGFB1 STAP2 ITGA6 NR0B1 AKR1C1 NSDHL CASP10 CALD1 IL1B ARL8B HLA-DMB SH3GLB2 PENK CAPN1
ZBTB18 MOK BCL7B EHBP1L1 AKR1C3 SDC2 FKBP5 ARG2 PAK1 MAP7 NPTX2 ADI1 TAX1BP3 CXCL8 NAPA SGK1 ATP2A3 CPE IKZF1 IFI30 COL16A1 FTH1 FIS1 MET PLD3
MRPL12 BID CIDEC CNPY3 NOTCH2 GAB2 RHOD NUPR1 FUCA1 KCNK3 CLEC10A LTBR REG1A CRLF1 LAP3 S100P LMO4 FGFR3 CSGALNACT1 DTX2 TRAPPC3 MSLN DHCR7 MED15 FHL1
SC5D TBC1D9 JUNB SPP1 HIRA OPLAH PRSS8 INPP5A CCNE1 CFB DGCR2 SOD2 TMPRSS2 GALE GATA2 G0S2 ITPR3 PLA2G2A TGM2 ATP6V1E1 SH3TC1 RAMP1 CXCL10 LGALS2 STAM
F5 CRYAB SCGB1A1 KANK2 DSE NMU LIMK2 NFATC3 PGC EPAS1 CASP8 CXCL9 UCP2 STAT3 RTN3 SNAP29 SMTN SOCS1 SRP54 TPSAB1 ST18 MAFB HMGCS1 NADK BRD4
MAGEA6 TPD52L1 CD7 TPSB2 SLC38A1 ITGA7 LPAR6 SRPK2 MDK PBXIP1 FAM168B TPPP3 ITGA2B HSPB7 PIEZO1 CES1 TNFAIP2 FGL2 SULF1 RBP4
